Organism: Homo sapiens
Source: Harmonizome dataset LINCS L1000 CMAP Signatures of Differentially Expressed Genes for Small Molecules
Set type: small molecule perturbation
Association: gene-small molecule associations by differential expression of gene following small molecule perturbation
Measurement: gene expression by L1000 assay

Increased expression (12):
1060P11.3 BAG3 CLDN3 COL5A2 DNAJB1 DNAJB6 HMOX1 HSP90AB1 HSPA6 HSPH1 IER5 TMEM97

Decreased expression (14):
COL9A3, ERBB3, HOXA5, IER3, KRT18, MIA, PTPN12, RAB38, RPS6KA1, S100A2, S100B, STK17A, TNC, VGLL4

Set: BRD-K81473043_-666_A375_6.0_h_0.35_um
